# PHKG2

Organism: Homo sapiens
Source: Harmonizome dataset CM4AI KOLF21J CRISPRi Gene Perturbation Atlas
Set type: gene perturbation
Association: gene-gene perturbation associations by differential expression of gene A following perturbation of gene B
Measurement: gene expression by RNA-seq

phosphorylase kinase, gamma 2 (testis). Phosphorylase kinase is a polymer of 16 subunits, four each of alpha, beta, gamma and delta. The alpha subunit includes the skeletal muscle and hepatic isoforms, encoded by two different genes. The beta subunit is the same in both the muscle and hepatic isoforms, and encoded by one gene. The gamma subunit also includes the skeletal muscle and hepatic isoforms, and the hepatic isoform is encoded by this gene. The delta subunit is a calmodulin and can be encoded by three different genes. The gamma subunits contain the active site of the enzyme, whereas the alpha and beta subunits have regulatory functions controlled by phosphorylation. The delta subunit mediates the dependence of the enzyme on calcium concentration. Mutations in this gene cause glycogen storage disease type 9C, also known as autosomal liver glycogenosis. Alternatively spliced transcript variants encoding different isoforms have been identified in this gene.[provided by RefSeq, Feb 2010] (NCBI Entrez Gene Database, 5261)

Increased expression (220):
ST18, CHRNA10, ITIH3, ITIH6, MAS1, OVCH1, MS4A5, PTGS2, PRDM15, PRDM12, DYNAP, ATOH7, WDR93, MOV10L1, NPIPA8, LGI1, CX3CR1, VCX3A, CLCF1, FGF6, TGM5, TAS2R43, TAS2R41, RAB7B, IFIT1B,
ZNF648, LPA, ASCL5, DKK2, DCST1, TSSK1B, RHOJ, ADRB3, NPR3, HRG, SLC22A8, BTBD19, CD69, OR51L1, CATSPER3, PCDHB1, ADRB2, FGL1, SCN2B, CBLN2, CPXCR1, ZSCAN5B, USP26, TNFRSF13B, ZACN,
OLAH, MAG, DAO, GJA5, CHRD, TNFRSF14, SSTR1, UPB1, CELA2A, OR2AJ1, FOXI2, MIA, TPTE, CYP4F12, UNC45B, C19orf67, AWAT2, TLR4, NHLRC4, SLC30A2, ZIC4, LRRC53, OR10A2, TNFSF15, TCHH,
CLDN2, TMPRSS12, MUC13, HK3, P2RX1, CHCT1, PPP1R14C, MUC17, PPP2R2D, LMOD3, C22orf42, MAB21L1, CCDC198, APOC2, TMEM275, TRADD, TPSB2, SLC7A9, BPIFB1, LSMEM1, CIBAR2, GOLGA8J, SPMIP11, MB, LRRN4,
LOC122526780, CASQ2, KCNA2, FAIM2, MYLK2, CD27, LY9, H4C14, LHFPL7, AGAP2, TPPP3, ARR3, BTNL8, PSMA8, KCNK2, TMEM132D, CCL27, CSAG1, ENDOU, DES, HSPB2, SPEM1, ABHD1, KRT81, KRT80,
FAM25C, FUT5, LRRC74B, TAF9B, RTN4RL1, DUOXA1, AKR1B15, ST6GALNAC1, CSTA, PTH1R, DNAH12, SUPT20HL1, EDN2, SLC13A4, NOG, SERPINB10, HTR2A, NIM1K, LINGO4, MR1, MRLN, MRM2, PTGDR, GPRASP3, CDKN2AIP,
EPB41L3, FAS, CCDC158, MAML3, APELA, SOX8, PPARGC1B, PKP3, TKFC, RBM26, RNF175, NPR2, EP300, NMNAT3, ABO, KCNT2, DARS1, MPV17, AACS, LRATD1, F2, GRPEL1, SLC9A7, DSE, SLFN13,
MGME1, DNALI1, CCND2, MDFIC, ZNF251, SFTPD, NIPSNAP3B, SNAP23, SMCO4, METTL6, LYRM4, EIF2B3, HLA-DQB1, USP14, OCRL, PI4K2B, CAMTA1, GLIPR1L2, C1orf146, CALHM2, COL4A1, EPN3, IRF7, POLK, SLC1A5,
DNAJA1, EXOSC7, NT5C3A, MED12, DYNLT3, SAMTOR, TRIB3, LCMT1, UTP4, TNFRSF21, APP, SSBP2, ARRDC4, RECQL, GUCY2C, FAM174A, MME, ZNG1A, NACC1, HTRA2

Decreased expression (105):
- PNMA8B (PNMA family member 8B)
- CLEC4C (C-type lectin domain family 4 member C)
- THRSP (thyroid hormone responsive)
- TCN1 (transcobalamin 1)
- GATA4 (GATA binding protein 4)
- LTB (lymphotoxin beta)
- C6orf163 (chromosome 6 open reading frame 163)
- ADGRG1 (adhesion G protein-coupled receptor G1)
- EGFLAM (EGF like, fibronectin type III and laminin G domains)
- SPNS2 (SPNS lysolipid transporter 2, sphingosine-1-phosphate)
- SLC10A6 (solute carrier family 10 member 6)
- OVOL3 (ovo like zinc finger 3)
- KCNJ11 (potassium inwardly rectifying channel subfamily J member 11)
- ST8SIA4 (ST8 alpha-N-acetyl-neuraminide alpha-2,8-sialyltransferase 4)
- CD274 (CD274 molecule)
- KIF12 (kinesin family member 12)
- SCARA5 (scavenger receptor class A member 5)
- SEC14L6 (SEC14 like lipid binding 6)
- LYNX1 (Ly6/neurotoxin 1)
- TNMD (tenomodulin)
- MYLK4 (myosin light chain kinase family member 4)
- MYADML2 (myeloid associated differentiation marker like 2)
- ATP5MGL (ATP synthase membrane subunit g like)
- UCP3 (uncoupling protein 3)
- C2orf81 (chromosome 2 open reading frame 81)
- CNGB1 (cyclic nucleotide gated channel subunit beta 1)
- TEX29 (testis expressed 29)
- SPMIP9 (sperm microtubule inner protein 9)
- HYAL3 (hyaluronidase 3)
- ALDOB (aldolase, fructose-bisphosphate B)
- GPR20 (G protein-coupled receptor 20)
- NT5C1B (5'-nucleotidase, cytosolic IB)
- DAPL1 (death associated protein like 1)
- TRIM17 (tripartite motif containing 17)
- GDNF (glial cell derived neurotrophic factor)
- RSPH14 (radial spoke head 14 homolog)
- CEL (carboxyl ester lipase)
- PHF12 (PHD finger protein 12)
- SCN1B (sodium voltage-gated channel beta subunit 1)
- GIP (gastric inhibitory polypeptide)
- SPICE1 (spindle and centriole associated protein 1)
- OSBPL5 (oxysterol binding protein like 5)
- ENY2 (ENY2 transcription and export complex 2 subunit)
- MASP2 (MBL associated serine protease 2)
- AKR1E2 (aldo-keto reductase family 1 member E2)
- ANGPT4 (angiopoietin 4)
- ZNF354B (zinc finger protein 354B)
- STIP1 (stress induced phosphoprotein 1)
- DDX60L (DExD/H-box 60 like)
- CES2 (carboxylesterase 2)
- H2BC18 (H2B clustered histone 18)
- KEAP1 (kelch like ECH associated protein 1)
- L3MBTL3 (L3MBTL histone methyl-lysine binding protein 3)
- GALNT2 (polypeptide N-acetylgalactosaminyltransferase 2)
- C1RL (complement C1r subcomponent like)
- CAPZB (capping actin protein of muscle Z-line subunit beta)
- ERBIN (erbb2 interacting protein)
- HMGCL (3-hydroxy-3-methylglutaryl-CoA lyase)
- COX19 (cytochrome c oxidase assembly factor COX19)
- GATAD1 (GATA zinc finger domain containing 1)
- NAP1L5 (nucleosome assembly protein 1 like 5)
- ITGA4 (integrin subunit alpha 4)
- SEMA4G (semaphorin 4G)
- CD96 (CD96 molecule)
- GDPD5 (glycerophosphodiester phosphodiesterase domain containing 5)
- PAQR6 (progestin and adipoQ receptor family member 6)
- ASPG (asparaginase)
- NOS3 (nitric oxide synthase 3)
- PELI3 (pellino E3 ubiquitin protein ligase family member 3)
- KLC2 (kinesin light chain 2)
- PDE8A (phosphodiesterase 8A)
- NFYB (nuclear transcription factor Y subunit beta)
- RPS29 (ribosomal protein S29)
- RTBDN (retbindin)
- ZNF444 (zinc finger protein 444)
- ARSA (arylsulfatase A)
- BHLHE40 (basic helix-loop-helix family member e40)
- LAMP5 (lysosome associated membrane protein 5)
- DRAP1 (DR1 associated protein 1)
- CRY2 (cryptochrome circadian regulator 2)
- MMD (monocyte to macrophage differentiation associated)
- MYCL (MYCL proto-oncogene, bHLH transcription factor)
- SCG5 (secretogranin V)
- JDP2 (Jun dimerization protein 2)
- TTK (TTK protein kinase)
- SPMIP2 (sperm microtubule inner protein 2)
- F11 (coagulation factor XI)
- POMT2 (protein O-mannosyltransferase 2)
- ZNF10 (zinc finger protein 10)
- ATG4A (autophagy related 4A cysteine peptidase)
- RIPOR1 (RHO family interacting cell polarization regulator 1)
- POLR2G (RNA polymerase II subunit G)
- ART5 (ADP-ribosyltransferase 5)
- VCF2 (VCP nuclear cofactor family member 2)
- EIF4EBP3 (eukaryotic translation initiation factor 4E binding protein 3)
- DPY30 (dpy-30 histone methyltransferase complex regulatory subunit)
- NCR3LG1 (natural killer cell cytotoxicity receptor 3 ligand 1)
- DPM1 (dolichyl-phosphate mannosyltransferase subunit 1, catalytic)
- PPL (periplakin)
- HPS4 (HPS4 biogenesis of lysosomal organelles complex 3 subunit 2)
- PDLIM3 (PDZ and LIM domain 3)
- GLDC (glycine decarboxylase)
- BRSK1 (BR serine/threonine kinase 1)
- GDI1 (GDP dissociation inhibitor 1)
- HGH1 (HGH1 cochaperone)
